# Systematically Dysfunctional Intergenic Psychosis GSE78936 1

Organism: Homo sapiens
Source: Enrichr library RNAseq Automatic GEO Signatures Human
Set type: genes differentially expressed between conditions of a GEO RNA-seq study

Up-regulated or higher (250):
ABCC9, ABCD4, AC007040.11, AC093642.5, ACACB, ACAD11, ACO1, ADAM12, ADAM32, ADAMTSL3, ADGRE2, AHSA2P, AIDA, AIFM2, AKAP8L, AKR7L, ALDH6A1, ANGPTL4, ANKRD18CP, ANKRD36B, ANKS4B, ANKZF1, AP000347.2, AP002962.1, AP005901.1,
ARHGAP15, ARHGAP8, ARMH1, ASB3, ASTN2, ATP6AP1L, ATXN3, BAZ1A, BAZ2A, BAZ2B, BCAT2, BCO1, BMP1, C15orf40, C21orf58, C4BPB, CARD19, CATSPERG, CCDC148, CCDC174, CCDC181, CCL28, CDK5RAP3, CEP152, CFAP69,
CFLAR, CFP, CHST3, CLN5, CNTNAP3B, COL27A1, CPQ, CTPS2, CTSLP2, CWC25, CWF19L2, CYSLTR1, DERL3, DHTKD1, DNALI1, DNASE2, DPF3, DRC11, DUOX1, DUX4L50, ECHDC2, EDN1, EEF1G, EFCAB3, EFHC1,
EHMT1, EMILIN2, EMX2, ENTREP1, EPHA1, F3, FAH, FAM111B, FAM114A1, FAM228B, FCHSD1, FKBP5, FRK, FRMD8, FSIP2, GABPB2, GADL1, GINM1, GOLGA8R, GPR146, GPR4, GSDMB, GYPE, H2AJ, H6PD,
HGFAC, HHLA1, HIF3A, HLA-DQA1, HSD3B7, HTRA4, IFITM3, INPP5B, INTU, IPO5P1, ITPKB, IZUMO4, KATNAL2, KLHL27, KLRK1, KRCC1, KRT8P15, LGALS3, LGI4, LRRC37BP1, LRRK1, LTBR, LUC7L3, MAPKAPK2, MAVS,
MEIS2, MICALL2, MIPOL1, MOV10, MR1, MRNIP, MROH7, MSRB1, MT1M, MT1X, MT2A, MTMR11, MTRNR2L6, MVP, MXD4, MYLK3, NABP1, NADSYN1, NCOR1, NEDD4, NFIA, NOPCHAP1, NPFFR1, NPHP3, NRDE2,
NSRP1P1, NUAK2, OLA1P3, P3H1, P3H2, PAXBP1, PCDHB1, PDLIM4, PGBD2, PHKA1, PLEKHF1, PLOD1, PLOD2, PML, PNN, POTEC, POU5F1, PPIL6, PTGR2, PTPN2, RAB11FIP1, RAB34, RAD9B, RALGDS, RARRES2,
RASSF4, RBM28, RBP1, RP1-76C18.1, RP11-124L9.2, RP11-169L17.3, RP11-213G2.3, RP11-226E21.4, RP11-231C14.4, RP11-497H16.7, RP11-616K22.1, RP11-644F5.10, RP11-974F13.5, RP3-449O17.1, RP5-994D16.11, RPAP2, RPGR, RPS4X, RRBP1, S100PBP, SBNO2, SCRIB, SEMA4B, SEPTIN7P2, SETD5,
SH3BGR, SLC11A1, SLC14A1, SLC22A20P, SLC2A4RG, SLC39A1, SLC44A3-AS1, SLC9B1, SLFN12L, SMARCD2, SMG1P7, SMG6, SOD2, SP1, SRGAP1, STK33, SULT1B1, TBX6, TECRL, TFPI, THNSL2, TMBIM1, TMEM176A, TMEM212, TNFRSF6B,
TNS2, TP53, TP53I13, TRAF3IP2, TRIP4, TRPV1, TSEN2, TTC21A, TTC32, TUT1, TVP23C, TXLNA, XPNPEP3, ZCCHC8, ZNF395, ZNF483, ZNF616, ZNF624, ZNF660, ZNF808, ZNF829, ZNF83, ZNF879, ZSCAN16, ZSCAN30

Down-regulated or lower (250):
NETO2 DUSP2 EGR3 VXN CMAS DUSP6 SLC25A3 TCEAL1 CITED2 NSMCE3 CORT ANKMY2 REEP1 NPY LRRN2 PTDSS1 SEC61A2 DYNC1I1 KCTD1 CLSTN2 RGS8 NEUROD6 TP53RK PGK1 CYCS
SKIC2 DHCR24 ARC ELMOD1 UBB CYB5R1 KLF10 DUSP4 PSMC4 AAGAB GJD2 MKKS RALB KIF9 ATP6V1E1 PITPNB DLD BDNF NRARP PNOC ARG2 NAPG PHF24 SCG2 LDHA
COX7B NAP1L5 SYT1 ETV5 HCN1 ELOVL6 CENPS-CORT ACTR10 PCSK1 RCAN2 LBH CX3CL1 RNF14 DCLK1 HSPA12A GRM2 CA4 AMIGO2 HK1 SMPD3 PENK P2RX5 LAPTM4B MAPK8 SYNGR1
ADARB1 PTPRR MCHR1 SMIM43 ACP2 RASSF5 MARCHF4 GABRA1 PGAM1 FDFT1 GSKIP DLGAP2 RERGL ATP1B1 LGI2 ATP6V1A YWHAG LRRC8B NCR3LG1 PCSK2 TBCC CLEC2L APP PEG3 STXBP1
KCNK1 TMEM109 UQCRC2 RASGRF1 ETS2 MADD IARS1 DNAJA1 CCNA1 CFAP20 DYNC1LI1 UBE2E3 CALM2 B3GALT2 KLHL12 KIAA1549 NCOA7 ADAM11 CORO1C CLEC14A ARL15 ARPC1A AFG3L2 EDN3 MTMR9
CRHBP EGR1 ATL1 ABCC12 NPTN DIRAS2 BEND4 VPS36 NR4A3 UQCRFS1 RTN1 PRKN HSPA8 KCNJ3 PCDH8 CHGB TAC1 MTCH2 IDI1 TCEAL7 SNX25 SKP1 RTN4 NIPA2 OTUB2
ACAT2 SYT11 ABCG2 ITFG1 PIGW RFC3 HEY1 ISCA1 HMGCS1 SPATA2L CACNB1 CADPS ATXN10 PRR29 ELAVL2 ATP5F1A ATG16L1 UBE2D2 HOMER1 NPTX2 DNAJB5 CLCN4 OSBPL3 ZDHHC23 PPM1E
PABIR1 SERINC3 RNASEK ANKRD55 HLA-DRB3 CREG2 GDPD1 TMEM121B RRAGB GBE1 NRIP3 STAMBPL1 PRTN3 PCP4L1 ITM2A ADRA1B KIFAP3 MYH10 PPEF1 RTL6 NR4A2 ST8SIA5 CALHM2 PPIA PJA1
SLC1A1 RGS2 SLC27A4 NSDHL LASP1NB MAGED1 RGS4 TSNAX ARL4D TM6SF1 SLC2A3 C11orf87 SLC35B4 KNCN NFKBIE RFPL3S SLC29A1 SMYD3 TMX4 PLEKHB2 SLC25A44 ZNF830 IFT57 RELL2 EPHB3
ATP5F1B FAM78A PLCL2 NUAK1 HTR7P1 SLC25A32 HCCS LYSET NR4A1 TNFSF10 SUCLA2 GLCE PWWP3B NDUFAF4 ROBO2 EGR4 SYT16 RDH14 SPHKAP CLTC PAH PRPS1 RITA1 MASTL CCDC86

Study: GSE78936
